Set: Dmd Deficiency mouse GSE897 sample 915
Species: Mus musculus
Database: Enrichr library Gene Perturbations from GEO
Study: GSE897
Set type: genes differentially expressed after knockdown, knockout, mutation or overexpression of the named gene
Resource: http://www.ncbi.nlm.nih.gov/geo/

Up-regulated or higher (425):
2310061I04Rik, 2610042L04Rik, Acaa2, Acta2, Actb, Actc1, Actg1, Actr3, Ahnak, Aimp2, Akirin2, Akr1a1, Amot, Angptl2, Ank1, Ankrd1, Anxa1, Anxa11, Anxa2, Anxa5, Anxa6, Ap4s1, Apobec2, App, Arf1,
Arfgap2, Arl6ip5, Arpc2, Art1, Atl2, Atox1, Atp1b3, Atp5f1a, Atp5mk, Atp6v0c, Atp6v1d, Atp6v1g1, Azin1, B2m, Bgn, Bhlhe40, Brk1, Bsg, Bzw2, C1qc, Ca3, Cacna1s, Calm1, Calm2, Camk2b,
Capns1, Capza2, Casq1, Cav3, Cbfb, Ccl9, Ccng1, Ccnl2, Cd164, Cd63, Cd74, Cdk2ap1, Cdkn1c, Cebpb, Chchd3, Chrna1, Chrnb1, Cisd1, Cited2, Ckm, Clic4, Cltc, Cnbp, Cnih1, Cnn3,
Cog6, Col15a1, Col1a1, Col3a1, Col4a1, Col4a2, Col5a2, Col6a1, Col6a3, Coq9, Cox17, Cox6a1, Cpe, Cript, Cryab, Csnk1a1, Csrp3, Cst3, Cstb, Ctbp1, Ctnnb1, Ctsb, Ctsd, Ctsl, Ctss,
Cyb5r4, Dag1, Dcn, Dcun1d5, Dmpk, Dnaaf10, Dnaja3, Drap1, Dstn, Dusp1, Dynll1, Eef1a1, Eid1, Eif1b, Eif2s3x, Eif3c, Eif3j1, Eif3k, Eif3m, Eif4a2, Elob, Emp1, Eno1b, Eprs1, Erh,
Esd, Etfa, Fem1a, Fkbp1a, Flot1, Fth1, Ftl1-ps2, Fto, Gabarap, Gadd45a, Glrx3, Cycs, Gm10845, Gm11353, Gm11847, Gm15772, GM19558, GM20341, Gm3724, Gm6570, Gnai2, Gng5, Gorasp2, Gpc1, Gpi1,
Gpx4, Gstp1, H19, H2az1, H2bc4, H3f3a, H3f3b, Hcfc1r1, Hdgf, Hibadh, Hif1a, Higd2a, Hint1, Hk1, Hmgn1, Hnrnpa2b1, Hnrnph1, Hspa5, Hspa8, Hspb8, Hspd1, Hypk, Ifitm3, Igf2, Isca1,
Itgav, Itgb1, Itm2a, Itm2b, Jund, Mpp1, Lamp1, Ldb3, Dld, Lgals1, Lgals3, Lgmn, Lmna, Lmo7, LOC674800, Lsp1, Lum, Ly6a, Ly6e, Lyz2, Macf1, Map7d1, Marchf6, Mbnl1, Mdh2,
Mef2c, Mef2d, Mff, Mgp, Mlf1, Morf4l1, Morf4l2, Mpc2, Mrfap1, Mrpl23, Mrpl35, Mrpl52, Mrps14, Msn, Msrb1, Mt1, Mt2, Mtch2, Myadm, Mybph, Myh1, Myh3, Myh9, Myl12b, Myl4,
Mylpf, Napa, Ndfip1, Ndufa2, Ndufa7, Ndufab1, Ndufb11, Ndufb9, Ndufc1, Ndufs3, Ndufv2, Nipsnap2, Nisch, Nnt, Nop10, Npm1, Nptn, Nrep, Nutf2, Ogdh, Osbpl1a, Oxct1, Paip2, Pcbp1, Pdcd5,
Pdha1, Pdhb, Pdk4, Pdlim3, Peg3, Pgam2, Pgk1, Phtf2, Phyh, Pkm, Plec, Plp2, Polr2a, Polr2l, Postn, Ppia, Ppib, Ppic, Ppp1cb, Ppp2r1a, Ppp3ca, Ppp3r1, Prdx1, Prkar1a, Prnp,
Prss23, Psma2, Psma3, Psma6, Psmb4, Psmc2, Psmc6, Psmd11, Psmd12, Psmd6, Psmd8, Ptma, Ptp4a1, Ptp4a2, Qki, Rab18, Rac1, Rack1, Rad21, Ramp1, Ran, Rars1, Rbbp7, Rbm3, Rcan1,
Rdx, Reep1, Reep5, Retreg1, Rhoq, Rnaset2a, Romo1, Rpl10, Rpl10a, Rpl21, Rpl22l1, Rpl27a, Rpl28, Rpl3, Rpl37, Rpl41, Rpl5, Rpl7, Rpl7a, Rpl8, Rplp0, Rplp1, Rps10, Rps11, Rps15a,
Rps16-ps2, Rps18-ps6, Rps24, Rps26, Rps27a, Rps27rt, Rps28, Rps3a1, Rps5, Rps7, Rrad, Rsrp1, Rtn4, Rtraf, S100a11, S100a4, S100a6, Sar1b, Saraf, Scn1b, Scx, Sdha, Sdhc, Sec61g, Selenof,
Selenot, Septin7, Serp1, Serpinb6a, Serping1, Serpinh1, Sfr1, Sgcg, Sgk1, Spp1, Sh3bgr, Skp1, Slc25a11, Smad4, Snrpe, Snu13, Snx3, Sparc, Srp14, Srsf2, Stbd1, Stim1, Stmp1, Strap, Strn3,
Sucla2, Sugt1, Sypl1, Sypl2, Taf9-ps, Tmed10, Tmem109, Tmem176b, Tmem38b, Tmem43, Tmsb10, Tmsb4x, Tnni1, Tnnt1, Tob1, Tomm7, Tpi1, Tpm2, Tspo, Tuba1a, Tuba1b, Tuba1c, Tubb3, Tubb5, Tubb6,
Txn1, Txn2, Uba2, Ubac1, Ubap2, Ube2g1, Ube2l3, Ube2n, Ube2r2, Ube2v1, Ubl5, Ugp2, Uqcr11, Uso1, Vbp1, Vcl, Vcp, Vdac2, Vdac3, Wdr1, Xbp1, Xirp1, Ywhag, Zfand5, Zfand6

Down-regulated or lower (175):
Abcb4, Abcc9, Abhd16a, Acadm, Aco2, Acta1, Adss1, Ahsg, Akr7a5, Alb, Aldoa, Amd2, Ankrd2, Apoa1, Apoc1, Aqp1, Arf5, Atf4, Atp2a1, Atp5pf, Bckdk, Cd24a, Chchd10, Ckmt2, Clip1,
Cmbl, Copb2, Coq10a, Cox5b, Cox6a2, Cox6b1, Cox7a2, Cox7b, Cox7c, Cryl1, Csf1r-ps, Ctrb1, Cyp21a1, Cyp2e1, Cyp3a11, Cyp3a16, Dbi, Ddit4, Des, Eci1, Eef1a2, Eef2, Egln1, Eif1, Eno3,
Entpd4, Ephb6, Etfb, Fga, Fh1, Flii, Fmc1, Foxl1, Foxo4, Frmd8, Fxyd1, Gaa, Gapdh, Gm10154, Gm10221, Gm10709, Gm9222, Golga4, Gpr12, H2ac6, H3c11, Hadhb, Hba-a1, Hba-a2, Hbb-b1,
Hcn2, Hipk3, Hrc, Hsp90ab1, Ift88, Igf2bp2, Inmt, Kcmf1, Kcna7, Kcnd3, Klhl21, Kng1, Krt36, Laptm4a, LOC100048884, Lpl, Ly6c1, Mb, Med22, Mfn1, Mgst1, Mgst3, Mlycd, Mrpl30, Mup3,
Mup4, Mup5, Mup7, Mxd4, Myh4, Myl1, Myl3, Myoz1, Ndufa13, Ndufa3, Ndufa8, Ndufa9, Ndufb2, Ndufb5, Ndufb6, Ndufb8, Ndufs6, Ndufv1, Nomo1, Nrap, Or13j1, Pacsin1, Pfkm, Pgm2, Phka1,
Phlda3, Pnpla2, Pold2, Rbp4, Ppp1r3c, Pptc7, Psme4, Ptp4a3, Pygm, Pzp2, Rabac1, Rae1, Rap1gap, Rps23, Rps6kb2, Ryr1, Scd1, Schip1, Sdhb, Sdhd, Serpina1a, Serpina1b, Serpina1c, Serpina1e, Serpinf2,
Sgta, Shkbp1, Mup1, Slc25a4, Slco3a1, Socs5, Sod1, Sprr1b, Sqstm1, St3gal5, Stk40, Tbc1d10a, Tnnc2, Tnni2, Tnnt3, Tpt1, Tradd, Twf2, Ubb, Ubc, Ube2b, Ung, Uqcrc2, Uqcrq, Zfp94
